Gene list: CT-200783
Species: Homo sapiens
Database: Enrichr library LINCS L1000 Chem Pert Consensus Sigs
Set type: genes differentially expressed after treatment with a drug or compound
Resource: https://maayanlab.cloud/sigcom-lincs/#/Download

Up-regulated or higher (245):
ABCC3, ABCG2, ABHD3, ABHD4, AGT, AKAP8, AKR1B10, AKR1C1, AKR1C2, AKR1C3, ANKRD10, ANKRD12, APLP2, APOC1, APPBP2, ARC, ASXL2, ATF5, ATP2A2, BAG3, BCHE, BHMT2, BLVRB, BZW1, C1QA,
C1QB, CA2, CACYBP, CALHM2, CASP3, CBR3, CCR1, CD14, CD163, CDC25A, CDK5R1, CDO1, CDYL, CHAC1, CHI3L1, CHIC2, CHORDC1, CHST15, CKS2, CLCA4, CLDN10, CLP1, CLU, CNOT4, CP,
CPM, CREBBP, CRK, CSNK2A2, CX3CR1, CXCL6, DCP2, DCX, DDIT4, DEFB1, DENND1B, DKK1, DNAJA1, DNAJB1, DNAJB4, DNAJB6, DNAJB9, DNAJC12, ECM1, EIF5, EPHX1, ESR1, FASTKD5, FBXL14, FCGRT,
FN1, FOSL1, G6PD, GAP43, GATAD2A, GCLM, GLIPR1, GMFG, GRIA2, HBD, HERPUD1, HGF, HIC2, HMOX1, HNMT, HSP90AA1, HSP90AB1, HSPA1A, HSPA2, HSPA4L, HSPA6, HSPA8, HSPB8, HSPD1, HSPE1,
HSPH1, HTATIP2, IER5, IFRD1, IGFBP1, IL10RA, IL13RA2, INHBE, INSM1, IRF8, JMJD6, JPT1, KCMF1, KCTD5, KEAP1, KIAA0232, KLF10, KLHDC10, KLHL21, KLHL23, KMT5B, KPNA2, KYNU, LAPTM5, LARP4,
LBR, LHFPL2, LMO2, LRIF1, LY86, LYPD3, MAFB, MAOB, MCTP1, ME1, MED13, MICB, MKKS, MKNK2, MLLT11, MMP7, MRPL18, MS4A4A, MS4A6A, MSX1, NAV3, NCOA3, NDP, NES, NID1,
NLK, NOTCH2NLA, NOTCH3, NQO1, NRCAM, NRP1, NUP50, NXF1, NXT2, OLFM1, OSER1, PAPOLA, PCF11, PDGFRA, PIR, PLIN2, PLK1, PLPPR1, PPM1D, PPP1R3C, PRDX1, PRKCA, PROM1, PSAT1, PTP4A2,
PTPRE, RAB1A, RAB5IF, RAB8A, RAD23B, RAE1, RAP2B, RBBP6, RBP1, RHOBTB3, RIMS3, RIT1, RLF, RMND5A, RNF114, RNF4, RSRP1, RTN3, RUNX3, RXRA, S100P, SDC3, SERPINA3, SERPINH1, SFPQ,
SH2B3, SLC30A1, SLC6A14, SLC7A11, SLC7A7, SLF2, SMIM7, SMOX, SNX6, SOD1, SOWAHC, SPEN, SQSTM1, TAB2, TALDO1, TBK1, TBPL1, TCP1, TDP2, TENT5A, TFPI, TGFB1, TKT, TMSB15A, TNFRSF1A,
TPM4, TRIB3, TSPAN7, TUBD1, TXN, TXNL4B, TXNRD1, UBB, UGDH, USP7, VAMP8, VSIG4, WASL, XBP1, YES1, YTHDF1, ZBTB11, ZC3HAV1, ZKSCAN1, ZNF124

Down-regulated or lower (243):
ABHD11, ABLIM1, ACKR3, ACP6, ACTR1B, ADGRG6, ADIPOQ, AEBP1, AHNAK2, ALCAM, AMDHD2, ANOS1, ANXA3, AP1G2, APOD, APOLD1, AREG, ARHGAP29, ARID5B, ARL4C, ATF3, B4GALT7, BCL2A1, BCR, BHLHE40,
BHLHE41, BTG2, C3, CAD, CADM1, CALB1, CAPN3, CBLB, CCDC85B, CCKBR, CCL2, CCL20, CCN1, CCN2, CCN3, CCND2, CCNH, CD69, CDK18, CEBPD, CFD, CHMP6, CHST2, CILP, CIRBP,
CKB, CLDN3, COG2, COL11A1, COL14A1, COL16A1, COMP, COQ4, CPA3, CRISPLD2, CTSH, CXADR, CXCL14, CXCL2, CYP4B1, DCK, DDB2, DDX11, DEPP1, DEPTOR, DGLUCY, DHCR24, DKK3, DNAJB2, DOP1A,
DPYSL3, DUOX2, DXO, ECD, EGR1, ELF3, ENO2, ETS2, F3, FAAH, FABP4, FAM162A, FARP1, FBLN1, FDXR, FOSB, FOSL2, FPGS, FST, GADD45B, GALE, GALNT11, GAS1, GBP1, GOLGA8A,
GPC4, GPNMB, GPRC5B, GREM1, GTF2H4, GTPBP8, HCFC1R1, HIP1R, HSD17B8, HSPG2, IFI35, IGF1R, IL1RN, INHBA, INSIG1, IRS2, IVNS1ABP, KCNJ15, KHNYN, KLF2, KLF5, KLF6, KLHDC2, KLHL9, KRT7,
LAMP5, LDHB, LGR5, LIG1, LIPG, LMCD1, LRIG1, LRRC15, LUM, MAF, MAGEA12, MAGEA3, MAGEA6, MAN2C1, MCM4, MFAP5, MME, MRPL12, MRPL15, MSL1, MST1, MTG1, MX1, MX2, NAGLU,
NAV2, NDN, NEBL, NELFE, NFIL3, NFKBIA, NIPSNAP2, NKX2-1, NR4A1, NTM, NUAK1, NUP85, OLFM4, OXLD1, PALLD, PCP4, PCYT2, PDGFRL, PEBP1, PER1, PHYH, PIDD1, PILRB, PLEKHJ1, PLGRKT,
PLIN1, PLN, PLPP1, PNKP, PPFIBP2, PRODH, PTGER4, PTGS2, PUF60, PUM3, QDPR, REG1A, RFC3, RFC5, RGS1, RGS13, RHOB, RRAGD, S100A8, SCAND1, SDC1, SDC4, SDR39U1, SEMA3B, SFRP1,
SIL1, SINHCAF, SLC11A2, SLC25A11, SLC25A4, SLC2A3, SLC38A10, SORD, SOX4, SPARC, SPRY1, STAT1, STUB1, SULF1, SVIL, TFRC, TG, TGFBR3, THBS2, TIMM9, TM7SF2, TMEM185B, TMEM223, TMEM63A, TNFAIP3,
TNFRSF14, TNS3, TP53BP1, TRIM22, TRIM29, TSC22D3, TSPYL5, TUBA1A, USP18, VIM, VSNL1, VTCN1, WDR13, ZBED2, ZBTB16, ZDHHC11, ZNF451, ZNF692
